LJP006 BT20 3H-AT-7519-0.37
Homo sapiens, Enrichr library LINCS L1000 Chem Pert

Set type: genes differentially expressed after treatment with a drug or compound
Resource: https://clue.io/

Up-regulated or higher (36):
- CAST (calpastatin)
- CD40 (CD40 molecule)
- CFB (complement factor B)
- CP (ceruloplasmin)
- CSTA (cystatin A)
- CXCL5 (C-X-C motif chemokine ligand 5)
- DLD (dihydrolipoamide dehydrogenase)
- DNTT (DNA nucleotidylexotransferase)
- EFEMP1 (EGF-like fibulin extracellular matrix protein 1)
- ENO2 (enolase 2)
- G0S2 (G0/G1 switch 2)
- GAS6 (growth arrest specific 6)
- GPX1 (glutathione peroxidase 1)
- H1-0 (H1.0 linker histone)
- HIGD1A (HIG1 hypoxia inducible domain family member 1A)
- HP (haptoglobin)
- IFITM3 (interferon induced transmembrane protein 3)
- IGFBP2 (insulin like growth factor binding protein 2)
- LITAF (lipopolysaccharide induced TNF factor)
- LRIG1 (leucine rich repeats and immunoglobulin like domains 1)
- LTA4H (leukotriene A4 hydrolase)
- LY96 (lymphocyte antigen 96)
- LYN (LYN proto-oncogene, Src family tyrosine kinase)
- MAN1A1 (mannosidase alpha class 1A member 1)
- MAOA (monoamine oxidase A)
- MUC16 (mucin 16, cell surface associated)
- NCF2 (neutrophil cytosolic factor 2)
- PRDX2 (peroxiredoxin 2)
- PTK2 (protein tyrosine kinase 2)
- ROGDI (rogdi atypical leucine zipper)
- SDC2 (syndecan 2)
- SERPINA1 (serpin family A member 1)
- SMCO4 (single-pass membrane protein with coiled-coil domains 4)
- TFRC (transferrin receptor)
- TMSB15A (thymosin beta 15A)
- UGP2 (UDP-glucose pyrophosphorylase 2)

Down-regulated or lower (42):
- AUTS2 (activator of transcription and developmental regulator AUTS2)
- CBR3 (carbonyl reductase 3)
- CCL5 (C-C motif chemokine ligand 5)
- CCR7 (C-C motif chemokine receptor 7)
- CDCA4 (cell division cycle associated 4)
- CDKN1B (cyclin dependent kinase inhibitor 1B)
- CLIC3 (CLIC family member 3)
- CLU (clusterin)
- CXCL12 (C-X-C motif chemokine ligand 12)
- CXCL13 (C-X-C motif chemokine ligand 13)
- CXCR4 (C-X-C motif chemokine receptor 4)
- DLC1 (DLC1 Rho GTPase activating protein)
- DNAJB1 (DnaJ heat shock protein family (Hsp40) member B1)
- DUSP4 (dual specificity phosphatase 4)
- GATA3 (GATA binding protein 3)
- GDF15 (growth differentiation factor 15)
- GZMK (granzyme K)
- H2BC12 (H2B clustered histone 12)
- H2BC4 (H2B clustered histone 4)
- HBEGF (heparin binding EGF like growth factor)
- HERPUD1 (homocysteine inducible ER protein with ubiquitin like domain 1)
- IER2 (immediate early response 2)
- IER3 (immediate early response 3)
- IER5 (immediate early response 5)
- MARCKSL1 (MARCKS like 1)
- NFE2L2 (NFE2 like bZIP transcription factor 2)
- NQO1 (NAD(P)H quinone dehydrogenase 1)
- PHLDA1 (pleckstrin homology like domain family A member 1)
- PLEKHF2 (pleckstrin homology and FYVE domain containing 2)
- RNF128 (ring finger protein 128)
- S100B (S100 calcium binding protein B)
- SLC27A2 (solute carrier family 27 member 2)
- SPEN (spen family transcriptional repressor)
- SRPX (sushi repeat containing protein X-linked)
- SRSF7 (serine and arginine rich splicing factor 7)
- TFAP2A (transcription factor AP-2 alpha)
- TGIF1 (TGFB induced factor homeobox 1)
- TIPARP (TCDD inducible poly(ADP-ribose) polymerase)
- WEE1 (WEE1 G2 checkpoint kinase)
- YTHDF1 (YTH N6-methyladenosine RNA binding protein F1)
- ZFP36 (ZFP36 zinc finger CCCH-type)
- ZFP36L2 (ZFP36 like 2 zinc finger CCCH-type)
